Organism: Homo sapiens
Source: Enrichr library HDSigDB Human 2021
Set type: gene signatures collected for Huntington's disease research
Resource: https://www.hdinhd.org/

Genes (65):
SLC25A3, STX1B, CENPV, HADHA, ATP1B1, SYN1, GNB2, CS, LDHB, SYT1, STXBP1, NDUFA8, ITPR1, VDAC2, GNAO1, NDUFA9, CAVIN1, SYT2, PKM, AOC3, ETFB, SPAG1, ENO3, CKM, ALDOA,
DLAT, VDAC1, SFXN3, IMMT, CHCHD2, CMC1, RAC1, JPH2, DIRAS2, CNP, SNAP25, UQCRC2, PLP1, DLD, CHCHD2P9, CPT1B, CACNA2D1, YWHAG, NDUFS1, RAB3A, SLC25A11, MOG, PLIN4, SPTAN1, LDHA,
TPM1, ASPH, CHCHD3, ALPL, ATP5PO, MTX1, ATP5F1D, COX5A, DLST, SLC1A2, UQCRC1, CDH13, LUC7L2, NDUFV2, CD36

Set: Mouse Htt-interacting Proteins Identified By Pull Down Assay PMID17500595
Study: PMID:17500595
